CPC015 HEPG2 6H-vorinostat-10.0
Homo sapiens, Enrichr library LINCS L1000 Chem Pert

Set type: genes differentially expressed after treatment with a drug or compound
Resource: https://clue.io/

Up-regulated or higher (97):
- EIF2D (eukaryotic translation initiation factor 2D)
- SNX6 (sorting nexin 6)
- COL18A1 (collagen type XVIII alpha 1 chain)
- HOXB9 (homeobox B9)
- BAZ1B (bromodomain adjacent to zinc finger domain 1B)
- CCNA2 (cyclin A2)
- BLNK (B cell linker)
- CCNA1 (cyclin A1)
- CRYGC (crystallin gamma C)
- C6orf62 (chromosome 6 open reading frame 62)
- GTF2H3 (general transcription factor IIH subunit 3)
- ANAPC5 (anaphase promoting complex subunit 5)
- CRY2 (cryptochrome circadian regulator 2)
- DHRS7 (dehydrogenase/reductase 7)
- C2CD5 (C2 calcium dependent domain containing 5)
- DNAH3 (dynein axonemal heavy chain 3)
- NFIB (nuclear factor I B)
- GULP1 (GULP PTB domain containing engulfment adaptor 1)
- HERC6 (HECT and RLD domain containing E3 ubiquitin protein ligase family member 6)
- CDK10 (cyclin dependent kinase 10)
- RECK (reversion inducing cysteine rich protein with kazal motifs)
- FBXO24 (F-box protein 24)
- WWC2 (WW and C2 domain containing 2)
- KIF18B (kinesin family member 18B)
- MVP (major vault protein)
- MYCBP (MYC binding protein)
- ECEL1 (endothelin converting enzyme like 1)
- NRSN2 (neurensin 2)
- FLAD1 (flavin adenine dinucleotide synthetase 1)
- RRP12 (ribosomal RNA processing 12 homolog)
- MAP3K4 (mitogen-activated protein kinase kinase kinase 4)
- FAM174C (family with sequence similarity 174 member C)
- PLEKHH3 (pleckstrin homology, MyTH4 and FERM domain containing H3)
- SLC25A46 (solute carrier family 25 member 46)
- AGTR1 (angiotensin II receptor type 1)
- CSNK1G2 (casein kinase 1 gamma 2)
- ABCC3 (ATP binding cassette subfamily C member 3)
- BIN3-IT1 (BIN3 intronic transcript 1)
- CDV3 (CDV3 homolog)
- ADPRH (ADP-ribosylarginine hydrolase)
- FAM182B (family with sequence similarity 182 member B)
- ANKRA2 (ankyrin repeat family A member 2)
- ACOX3 (acyl-CoA oxidase 3, pristanoyl)
- CD164 (CD164 molecule)
- ZNF783 (zinc finger protein 783)
- BLOC1S1 (biogenesis of lysosomal organelles complex 1 subunit 1)
- CALCRL (calcitonin receptor like receptor)
- CACNA1D (calcium voltage-gated channel subunit alpha1 D)
- AURKA (aurora kinase A)
- TAF7L (TATA-box binding protein associated factor 7 like)
- AQP4 (aquaporin 4)
- C5 (complement C5)
- ACAT2 (acetyl-CoA acetyltransferase 2)
- DMAC2 (distal membrane arm assembly component 2)
- APBB2 (amyloid beta precursor protein binding family B member 2)
- GAPDH (glyceraldehyde-3-phosphate dehydrogenase)
- CD8B (CD8 subunit beta)
- ZNF79 (zinc finger protein 79)
- CNOT4 (CCR4-NOT transcription complex subunit 4)
- GPAA1 (glycosylphosphatidylinositol anchor attachment 1)
- ESRRA (estrogen related receptor alpha)
- CRYGA (crystallin gamma A)
- AKAP13 (A-kinase anchoring protein 13)
- LHX1 (LIM homeobox 1)
- CDKN2A (cyclin dependent kinase inhibitor 2A)
- CLEC16A (C-type lectin domain containing 16A)
- LAMA3 (laminin subunit alpha 3)
- GPD2 (glycerol-3-phosphate dehydrogenase 2)
- ARHGAP35 (Rho GTPase activating protein 35)
- SPP1 (secreted phosphoprotein 1)
- DHRS12 (dehydrogenase/reductase 12)
- CD86 (CD86 molecule)
- ZNHIT2 (zinc finger HIT-type containing 2)
- GNAI3 (G protein subunit alpha i3)
- CCR9 (C-C motif chemokine receptor 9)
- ANXA11 (annexin A11)
- ACADL (acyl-CoA dehydrogenase long chain)
- PGM1 (phosphoglucomutase 1)
- CDK13 (cyclin dependent kinase 13)
- KIR3DL1 (killer cell immunoglobulin like receptor, three Ig domains and long cytoplasmic tail 1)
- BRD4 (bromodomain containing 4)
- ARFGEF1 (ARF guanine nucleotide exchange factor 1)
- H2AC11 (H2A clustered histone 11)
- ZNF451 (zinc finger protein 451)
- ZNF816 (zinc finger protein 816)
- HESX1 (HESX homeobox 1)
- CTNNA1 (catenin alpha 1)
- SQOR (sulfide quinone oxidoreductase)
- KCNQ1 (potassium voltage-gated channel subfamily Q member 1)
- ANGEL2 (angel homolog 2)
- ACOX2 (acyl-CoA oxidase 2)
- CDS2 (CDP-diacylglycerol synthase 2)
- ZNHIT6 (zinc finger HIT-type containing 6)
- FANCA (FA complementation group A)
- ASIC2 (acid sensing ion channel subunit 2)
- DENND4A (DENN domain containing 4A)
- ANKMY1 (ankyrin repeat and MYND domain containing 1)

Down-regulated or lower (65):
APEH, COX7C, PNLIPRP2, DPYSL4, SHTN1, CASP10, ITGA5, P3H2, HTR3A, PSMD10, CAMSAP2, RFX5, HLA-DRA, SH3BP5, ITGA6, FGA, POLD4, RALGDS, USP14, UBE2L6, COPZ1, LHCGR, APOA1, CCKAR, FTSJ1,
CDC14B, EAPP, HFE, CCDC88A, CACNA1I, KDR, URI1, BEX4, APMAP, NRG1, DTNA, TSKU, FXYD7, ARHGAP33, ASAP2, LRP10, ADAMTS8, HBB, COPE, CRBN, H3C8, ILK, L1CAM, DDX3X, ATP2B3,
SLC26A1, DMAC2L, GP2, CNR1, TMEM230, LAMB4, ATOSB, HAVCR1, ENPP1, NPR2, BBS9, ARID5B, TMCO1, METRN, ATP9A
